Gene list: DNMT3L
Species: Homo sapiens
Database: Harmonizome dataset LINCS L1000 CMAP CRISPR Knockout Consensus Signatures
Description: DNA (cytosine-5-)-methyltransferase 3-like. CpG methylation is an epigenetic modification that is important for embryonic development, imprinting, and X-chromosome inactivation. Studies in mice have demonstrated that DNA methylation is required for mammalian development. This gene encodes a nuclear protein with similarity to DNA methyltransferases, but is not thought to function as a DNA methyltransferase as it does not contain the amino acid residues necessary for methyltransferase activity. However, it does stimulate de novo methylation by DNA cytosine methyltransferase 3 alpha and is thought to be required for the establishment of maternal genomic imprints. This protein also mediates transcriptional repression through interaction with histone deacetylase 1. Alternatively spliced transcript variants encoding different isoforms have been found for this gene. [provided by RefSeq, Jul 2012] (NCBI Entrez Gene Database, 29947)
Link: https://ncbi.nlm.nih.gov/gene/29947
Set type: gene perturbation
Association: gene-gene associations by differential expression of gene A following perturbation of gene B
Measurement: gene expression by L1000 assay

Increased expression (249):
SSBP2, HSPA1A, ANPEP, KRT23, KRT14, STK26, TIMM22, TM4SF1, AKR1C3, HMOX1, MFAP5, MGLL, CYP1B1, KRT7, CA2, HSD17B2, GPNMB, HSPA2, RRAGD, PROM1, G0S2, RNASE1, FKBP1B, PEG10, CDC20,
NT5E, SULT1C2, TFPI, BEX4, DAPK1, TFPI2, DYNLL1, TSPYL5, SELENOP, TRIM29, NEAT1, PDLIM4, GABRP, SNAI2, POU2AF1, DKK1, SGCE, F13A1, RND3, TXLNA, GNG11, PLIN2, PITX3, MME, ICAM2,
CRYAB, TPBG, CHI3L1, CXCL14, CCNG2, CPM, DPYD, KRT17, GBE1, OGFRL1, DUSP7, GOLT1B, GNAI1, BTK, TIMM9, ANK2, AKR1B1, GSTM3, BICC1, ADAMTS5, CLIC2, GAREM1, GLS, TAC1, EFNB2,
TUBB6, PLK2, CAV1, IER5, SLC31A2, SCGB1D2, CXCL12, LPAR1, GRAMD2B, ADGRL2, SNX7, RASA4, TIMM17B, OXTR, INSR, SYNJ2, KLF5, RGL1, FABP5, AHNAK2, AKR1C1, TRPS1, GBP2, SFRP1, PELI1,
SLC35D1, PPP1R3C, CLTB, PLXNC1, PDGFD, GAS6, ARMCX1, RYBP, DEPTOR, SDC2, KRAS, IRF1, FTH1, PLXND1, KAZN, DUSP5, TIPARP, MS4A4A, ADM, GADD45A, THY1, H2BC5, AK4, COL15A1, ADGRG2,
HOXC6, ROBO1, IRAG2, PLPP3, NRCAM, ENPP2, SERPINB2, SWAP70, CCL8, TNFAIP6, MSN, MAFB, PTK2B, TMEM140, TWIST1, CHST15, SCGB2A2, VCAM1, ARID5B, CA12, ERG, TUBA4A, LY96, PLAGL1, CYB5R1,
KLF2, PEG3, TGFA, AKR1C2, ABHD3, PLS3, DNAJB2, RELB, UPP1, RRAGC, CD200, DCN, KRT15, PTPRN2, AKAP12, ADIRF, ALDH1A1, DLK1, RALBP1, HMGN3, ZSCAN18, TSC22D2, SERPING1, ZEB2, SLC7A1,
FOLR2, ATP2B1, ANGPT1, H2AC6, RAP1GAP2, ZNF706, CYRIA, CNOT4, PPIF, CLDN10, MCTP1, OSR2, LMO2, GATM, S100A9, BLNK, SFN, F2RL1, COL14A1, ANXA4, TM4SF4, MZB1, FOXD1, INTS13, MFAP3L,
GUCY1A1, IGF1R, EIF5, LMNA, GUCY1B1, KLF10, CLEC3B, IL15, HEPH, DNAJB14, PERP, THSD7A, SCGB2A1, SERPINA1, SERPINE1, HSPH1, S100A8, SMAD7, NUPR1, MFHAS1, SPART, REXO2, PABPC4, DNAJA3, RECQL,
FSCN1, CRABP1, PRPS2, LMBRD1, TPD52L1, FOXN3, FEM1C, KCNJ2, JUP, IL1R1, CEP170, STK24, ATP5MJ, NR3C1, ISLR, CTSZ, MCUB, SMURF2, DEPP1, NPY1R, EGR3, SQSTM1, MRPS30, CTSD

Decreased expression (249):
GNAS, E2F2, LCN2, SCNN1A, METRN, EPHB2, NELL2, GPM6A, CNPY3, CST7, BPHL, ALOX5AP, NKG7, IGFBP2, BMP4, CHKB, RAD23B, COG7, SCD, PRDX2, SLC4A1, NVL, NR2F1, PTCH1, CD2,
SLC6A8, STXBP2, RETREG1, RPS4Y1, CELSR1, COL4A5, APBA2, ANXA6, PLPPR1, HOXB6, ACP3, FOXA1, SOX11, APMAP, ANOS1, KLK3, DEGS1, C1QL1, PDLIM3, PCYOX1L, PDIA3, LTB, KRT13, RNF130, PRTN3,
CST3, MAP2K6, CD8A, MPO, GSTA4, GANAB, TM7SF2, YME1L1, RNASE2, SPOCK2, HOXB13, WFDC1, MAP3K5, IKBKE, SORD, NIPSNAP1, DHRS3, DSTN, ELANE, GZMK, SVIL, CEACAM5, KLRK1, CDC42, TARBP1,
DNAJC12, BCHE, ARL3, SFTPD, TARP, POFUT1, SPARC, ALDOC, NEBL, CXADR, ASH2L, FPGS, RHOA, CAMK2N1, IDI1, EIF1AY, MSMB, NQO2, TMEM230, KLK2, WASHC4, ELP1, FABP6, S100A10, DES,
PCGF2, CCL5, CETN2, GFAP, DUOX2, AQP3, MMP12, NOX1, SHTN1, OTULINL, LRRN3, NUDT4, MAP2K5, LAPTM4B, GLO1, KLRB1, IL7R, RNASE3, ADCY1, AHSP, OLIG2, SRSF6, SCGB1A1, LEFTY1, MTARC1,
OLFM4, GPR171, GPR17, SPTSSA, HAUS4, NCAPD2, FASN, ENO2, CCR2, ADAM19, ITK, HSP90B1, MAMLD1, CFHR4, BMERB1, SLC27A2, COL11A1, ZDHHC4, SRPK3, AGR2, SAMHD1, CITED1, EPN2, MUC4, GOLGA8A,
BRINP3, TAL1, GZMM, B3GNT1, AZU1, MYH10, SARAF, SNCA, KCNQ2, GZMB, CAPZB, CYP2A6, CEACAM6, DHFR, NDRG3, TOMM20, SLC22A1, TNFSF14, GGH, COL9A2, GINS1, ALAS2, SRGN, C1QTNF3, PCMTD2,
TRPA1, IDH1, FUT1, RAB11FIP1, SV2A, UBB, CA10, NABP2, CXXC4, BPIFA1, BCLAF1, LEPROTL1, DENND2B, IL2RB, SKAP1, LILRA4, SORBS1, FLT3LG, ITGAL, MMP11, TACC2, ASB13, OCA2, CCNB1IP1, AGPAT1,
WFDC2, VANGL1, MICAL2, SFTPA2, NR4A2, ATP2B4, TRIM14, GZMA, PLAT, ZDHHC11, GSTA1, JCHAIN, TAF15, GSTT1, SHROOM2, GUSBP3, DCHS1, HSDL2, AGT, PLA2G2A, KLHDC2, EEF1A2, GRHL2, RCN2, CBR4,
F12, VASH1, ABHD10, GPX1, GNMT, ARL6IP5, GNLY, LRP4, NEDD9, ITGB7, FOSB, DHTKD1, TMEM14A, ATP5F1C, GP1BB, CKAP4, G6PC3, GDI2, SEC23B, UBE2N, KDM5D, MORF4L1, VIPR2, LARP4
